Organism: Homo sapiens
Source: Enrichr library LINCS L1000 Chem Pert
Set type: genes differentially expressed after treatment with a drug or compound
Resource: https://clue.io/

Up-regulated or higher (171):
IGF1R, COCH, CDC40, ADH5, GNL3L, NOX4, CCDC177, WHRN, TDRD3, DLX5, DICER1, PLPBP, ATP2B3, KIDINS220, NR0B1, ENTPD4, MAGOHB, KDM4A, TBC1D1, FAM90A1, ADCK2, PKP3, COPS3, GALR2, LAMB4,
ELAVL2, AKR1B1, ATP6V1E1, RREB1, HNRNPA3, CCHCR1, AP2S1, OPRM1, KIF18B, PATJ, FN1, NUBP2, ARPC2, ASB1, FOXN3, STAT3, FBXO24, CFH, ARSD, ENDOU, AHR, ZNF132, ADAP2, CBLL1, OSBPL3,
CCDC30, DAP, CALU, ARMH3, CNPPD1, PMP22, CREB3L1, DDB2, DDX31, HEBP1, CARD8, NUP50, LMX1B, GMDS, ITGB3, CLN8, KAZALD1, ATG9A, ZWINT, PRPF18, KCNK7, TBX10, GDF10, HTR5A, IL21R,
HSPA13, AURKA, LIG3, ST3GAL6, OGFRL1, CCNF, CDS2, LOXL1, AP1M2, UBE2C, HIBCH, ENC1, CDC42BPA, KCNJ12, ABHD2, IFT122, COMMD8, ART3, SND1-IT1, NPBWR2, HYMAI, CBX8, CACNA1I, STXBP1, BPIFA1,
CYP1A2, CASC3, LOC145678, DYRK2, GNAI3, KIRREL1, EIF3B, EPS8, ADCYAP1, UBQLN2, DXO, FBXO38, GHR, CTBP2, CAPG, HAB1, DNAI2, GNAZ, ELP4, CYP11A1, ID4, HSPA1L, CAMK2G, PTMA, JUN,
ATXN2L, TMT1A, IL16, CCN2, RTN3, MPC2, ARL4A, CAPZA2, DDIT4, ACOX3, ESR1, PLCB3, QPCT, FRS2, COLGALT2, NRXN2, FAM174B, CD86, EMILIN1, TCF12, MBNL2, APOE, KMO, SNHG32, NR2F6,
NOP14-AS1, KRT5, SH3BP5, APBB2, ASB4, TRMT13, ALOX5AP, PYY, AMHR2, SLC26A1, NPR1, ZNF430, LILRA2, AGER, HLTF, DGCR6L, EDEM3, PNLIPRP2, ATP2B2, HLF, BNIP3L

Down-regulated or lower (206):
ABR, ACAP1, ACRV1, ACSL3, ACTB, ACTL7B, ACTL8, ADD3, ADK, ADSL, AGK, AHSP, AKT2, AMPD1, ANKRD36BP2, AOPEP, APAF1, APOBEC3C, APOC1, ARAP2, ARFIP2, ARG2, ARHGAP1, ARHGAP25, ARHGEF40,
ARMC8, ASB1, ASMT, ASPHD1, ATG2A, ATP2A3, ATP2C1, ATP6V0C, ATP6V1D, ATP9A, AURKB, BABAM2, BAD, BATF, BBX, BMAL1, BTN3A1, BTN3A3, C2CD2, CACNG4, CACNG5, CADM4, CALM1, CALU, CALY,
CAMK2B, CAMKK2, CAMSAP1, CAPNS1, CAPRIN1, CCDC33, CCDC40, CCDC6, CCT8L2, CD3G, CD47, CD6, CD84, CD8B, CD93, CDC14A, CDH18, CDKL5, CDR1, CELF2, CELP, CEP112, CEP63, CEP85, CGREF1,
CHD3, CHD7, CHRNG, CLCC1, CNIH1, COG7, COL11A2, COL1A1, COL4A3, COL4A6, COMP, COX7A2, COX7B, CPN1, CPPED1, CRHR1, CSGALNACT2, CSN2, CSNK2A1, CXCL13, CYB5B, CYLD, DAXX, DBN1, DBP,
DCP1A, DCPS, DDR2, DEFB1, DEGS1, DENR, DGCR5, DHRS2, DIAPH1, DLG1, DNAJB5, DNAJC6, DSG2, DSP, EDNRB, EEF1A2, EGR4, EHD1, EIF3M, ELK4, ELMO1, EML3, EPB41L2, ESR2, ETFB,
EVI5, EXOSC4, FAM13A, FBRS, FBXW7, FCER2, FDFT1, FGF18, FOXF1, FRAT1, FRAT2, FXYD3, GAP43, GAR1, GATA2, GFI1B, GGCX, GK, GOLGA2, GPATCH3, GPR161, GPR176, GPX1, H3C11, HCG4,
HDGFL3, HES1, HGD, HGF, HK2, HROB, IARS2, IL4R, KAT6A, KLF15, KLHL21, LAGE3, LDLRAP1, LINC01558, LRP10, LSR, MAGEB2, MTCL1, NPC1, NRAS, NUP93, NUSAP1, OSGIN1, PDHX, PLK1,
PLOD3, POU2F1, POU5F1P4, PPP2R5B, PPP3CA, PRR7, PSME3IP1, PTPN13, R3HDM4, RAC2, RPN1, SKIC2, SLC30A3, STAT5B, TFDP1, TIAM1, TMCO1, TMEM97, TRAPPC6A, TSEN2, TSPAN3, TSR3, VPS28, ZC2HC1C, ZNF783,
ZNF79, ZNF821, ZNF862, ZNHIT2, ZNHIT3, ZNHIT6

Set: CPC006 MCF7 6H-BRD-A36630025-0.35
